Organism: Mus musculus
Source: Enrichr library RNAseq Automatic GEO Signatures Mouse
Set type: genes differentially expressed between conditions of a GEO RNA-seq study

Up-regulated or higher (250):
2200002D01Rik, Actn1, Actr3, Adam10, Agr2, Ahnak2, Aldh1a3, Ano1, Ano3, Anxa10, Anxa2, Anxa3, Anxa4, Anxa7, Anxa8, Areg, Arl4c, Arpc2, Arpc5, Atg9b, Atp8a1, B3gnt3, Bace2, Btc, Bzw1,
Ca2, Cadm1, Calm1, Capn2, Capns1, Capza1, Cast, Cav2, Ccn2, Ccng1, Cd44, Cd9, Cdh17, Cdkn1a, Cdkn2b, Cfi, Cfl1, Chgb, Cldn2, Cltc, Clu, Cnn2, Coxfa4l3, Cpe, Ctla2a,
Ctnna1, Ctnnb1, Ctse, Cttn, Cwh43, Cxcl16, Cxcl17, Cybrd1, Cyp21a1, Cyp2c65, Ddit4, Dst, Dstn, Dync1i2, Dynll1, Endod1, Eno1b, Enpp1, Epcam, Ephb2, Ereg, Esyt2, Etv4, Ezr, F2r,
Far1, Fat1, Fermt1, Flna, Flnb, Fn1, Fnbp1l, Fubp1, Fxyd3, Galnt1, Galnt7, Gast, Gcnt3, Gjb3, Gkn1, Gkn2, Gkn3, Gm15280, Gm15459, Gm2026, Gm2663, Gm28438, Gm8355, Gmfb, Gnat3,
Golm1, Gpd2, Gprc5a, Gsta4, Gsto1, H3f3a, Hsd17b12, Idh1, Ifi202b, Iqgap1, Itgav, Itgb1, Itgb3, Itpr3, Itpripl2, Jag1, Kcne3, Kif26b, Kpna4, Kras, Krt16, Krt19, Krt20, Krt7, Lad1,
Lama3, Lamc2, Lgals4, Lgr6, Lpgat1, Lratd1, Lrrk1, Lsm7, Lypd8l, Marcks, Mast4, Mcpt2, Mcpt8, Mgat5, Mgst2, Morc3, Morf4l1, Msn, mt-Atp8, mt-Co1, mt-Co2, mt-Co3, mt-Nd1, Mtap, Mtpn,
Muc6, Myh9, Myof, Nfe2l2, Npnt, Nptn, Nptx2, Nras, Onecut2, Pdia3, Pgd, Pglyrp1, Phlda1, Pik3c2a, Pak1, Pkp1, Plac8, Plekha2, Plekhb2, Pls3, Plscr1, Pmepa1, Prdx1, Procr, Prom1,
Prss22, Cap1, Psca, Psmd1, Psmd14, Ptbp3, Ptgs2, Ptma, Rbms1, Rdh10, Rgs13, Rhoa, Rnps1-ps, RP24-560O24.2, Rps2-ps10, Rtn4, S100a10, S100a11, S100a6, Scel, Sdc1, Sdcbp2, Sema7a, Septin2, Septin7,
Serinc2, Serpinb5, Serpinb6a, Sh2d5, Sh3bgrl2, Sh3kbp1, Skp1, Slc12a2, Slc25a24, Slc4a11, Slc9a4, Snx6, Sox11, Sox4, Sptssb, Sri, Srsf3, St8sia3, Sulf2, Tagln2, Tardbp, Tax1bp3, Me1, Tcim, Tes,
Tff1, Tm4sf5, Tmem43, Tmod3, Tmprss11e, Tmsb10, Tmsb4x, Tmx3, Tnc, Tnfrsf23, Tpm1, Tpm3, Tpm4, Trip12, Tspan12, Tspan8, Twf1, Vil1, Vmp1, Vsig1, Wdr1, Ybx1, Ywhab, Ywhah, Ywhaz

Down-regulated or lower (250):
Rfng, Mecr, Ggh, Cabp2, Nucb2, Reg1, Slc66a2, Prss8, Pnlip, Bicc1, Gm8783, Amy2b, Serpini2, Dnajc3, Ahcy, Derl3, Gatm, Cpa2, Lifr, Dap, Prdx4, Tmem214, Try10, Slc35h1, Pkhd1,
Gstm7, Nr0b2, Slc1a5, P4hb, Reg3d, Cpa1, Rps3a2, Elapor1, Gp2, Gm29013, Grhpr, Plekhb1, Pnliprp1, Tcea3, Aldh18a1, Slc25a23, Gamt, Ctrb1, Gm10241, Pdia2, Tent5c, Gabra4, Klk1b4, Try5, Cela2a,
Idh2, 1810018F18Rik, Mt1, Hdac11, Slc25a39, Pde2a, Tmem97, Pla2g1b, Pah, Ssr4, Akt2, Slc38a5, Pik3ap1, Fgfr3, Rnase1, Ptprn2, Sfxn2, Msrb1, Rab11fip4, Aldh1a7, Dhx34, Nomo1, Adhfe1, Tst, Cela1,
Arhgdig, Galk1, Phgdh, Try4, Slc38a10, Abcb6, P2rx1, Mcfd2, Snd1, Tle6, Amy2a2, Ctrc, Gm8203, Mettl26, Odc1, Qsox2, Rap1gap2, Clps, Gstm1, Dtnb, Mafk, C1rl, Ero1b, Usp2, Impdh1,
Gmppa, Gcat, Vipr1, Aldh7a1, Pbld2, Pcbd1, Nnt, Sardh, Cbs, Atp13a2, Isoc2a, Tmed11, Nupr1, Mat1a, Amy1, Psat1, Hpn, Nup210, Ahcyl, Tmem221, Osgin1, Pim3, Rps3a3, Fkbp11, Gm13456,
Copz2, Dmbt1, Mt2, Lcmt1, Fads1, Dhrs3, Slc41a1, Hamp2, Amy2a5, Clstn1, Cel, Irf1, Aqp12, Hid1, Dusp26, Sil1, Klk1, Gpt, Klk1b5, Ces1e, Pck2, Cth, Coq8a, Dpysl4, Ppib,
Trabd, Gm12918, Tor2a, Atp2c2, Tcf25, Paip2b, B4galt4, Prss2, Gal, Slc30a2, Os9, Bckdhb, Rnase4, Tmed3, St6galnac4, Slc39a11, Ttc7b, Bmp3, Ift20, Rab3d, Tsga10ip, Cyfip2, Syne4, Cldn10, Gstp1,
Acacb, Aplp1, Atp5mc1, Entrep1, Rbpjl, Cckar, Aqp8, Tle5, BC004004, Tmem184a, Nudt22, Kifc3, Amy2a3, Bckdk, Edem2, Dtx1, Tns1, Asns, Nat8f1, Rab26, Slc38a3, Rap1gap, Nherf2, Ggt1, Pycr1,
Amy2a4, Pnliprp2, Gnmt, Mapk8ip1, Aldh1l2, Cpb1, Bhlha15, Itih4, Mknk1, Slc7a8, Sycn, Unc5a, Spmip11, Gcdh, Mcrip2, Gstm2, Srf, Anpep, Amy2a1, Smim1, Egf, Slc39a5, Edem1, Gm15801, Sidt2,
Hsbp1l1, Erp27, Itih2, Creg1, Zxda, Ttyh1, Pabpc4, Slc1a3, Ctrl, Slc3a2, Retreg1, Ang, Cela3b, Tmed6, C1qtnf12, Rrbp1, Prss53, Reep5, Jmjd8, Ifrd1, Slc26a6, Slc6a9, Psmb10, Cst3, Krtcap2

Set: Established Environment Carcinogenesis Set2 GSE132329 4
Study: GSE132329
